Organism: Homo sapiens
Source: Enrichr library RummaGEO DrugPerturbations 2025
Set type: genes differentially expressed after treatment with a drug or compound
Resource: https://rummageo.com/

Up-regulated or higher (896):
BTG1, ANKH, APOBEC3F, PITPNC1, WIPF1, KDM6B, TRIM17, ORAI1, TNRC18, NLRP1, ZNF613, RAB33A, AMPD3, ABLIM1, ACOT11, ANO5, TMEM63A, SORBS2, TTC21A, LAMB1, ATXN1, EXOC7, NUTM2E, RGPD1, SH3BP2,
HPS1, PRKCE, ZNF862, CUBN, GIMAP6, ZNF891, FBXO32, FLT4, CROT, LPAR6, MYORG, ASB9, NUTM2D, ASTN2, DCHS1, DPP4, TTC13, VPS37B, MAVS, VPS13C, IPCEF1, AKAP7, LRRC2, GALNT6, TMEM200A,
PTCH2, PIK3R5, ZNF677, PHLDA3, SNX19, UTRN, MMP24, TSC22D3, SYNE1, CPT1A, AKAP6, TMEM212, ESR1, SLC60A2, TRANK1, APOBEC3C, KMT2C, VPS13B, CROCC, SHOC1, IFNAR2, SBSPON, SHISA2, RGPD5, TSKS,
ZDHHC23, PLEKHM1, PPP2R3A, IKZF4, MTCL2, AKNA, MLXIP, LIN28B, VEGFC, TMEM266, MORC4, HOOK3, DGKA, RASSF3, SMAP2, CCDC30, ZNF783, MPZ, NLRP14, GPR153, SSH1, UBR4, CFAP70, VSIR, MARF1,
FLT1, DNAH17, ADAM22, NLGN4Y, RHOBTB1, BAZ2A, CRYZL1, POLM, STXBP4, TXNIP, PEX5L, NKAIN3, EPB41L4A, RGS6, TRIM66, FBXL18, SYNE3, FREM3, GDPD5, SEMA4A, SP140, CNKSR3, HMBOX1, WDPCP, TMEM192,
XRRA1, ARID3B, SGPP2, RRAS2, PNMA2, ACBD4, TLE3, CCDC136, DPEP2, MON2, CAPRIN2, STK10, EXOC6B, RRM2B, LSAMP, ZNF827, AACS, CA6, WNT8B, FAM135A, MCC, LOXL2, OAS3, ICA1L, MAN1A1,
TRAF5, SERPING1, MEFV, GDF11, P2RX7, CLEC2D, SULT1B1, MAP2K6, USP15, RNF144A, PPTC7, ACAD10, PLAGL1, VPS33A, ARMH1, CELF2, LDLRAD4, RASSF2, FMNL3, HELB, GCSAM, PLXNA3, GMIP, PECAM1, RCAN3,
PRKCB, PIK3IP1, UTP3, ZFP41, LIF, ENPEP, EPHB1, GABRB3, KCNA6, CFH, SPRY1, IFFO1, ATP10A, FRK, CYFIP2, SEC14L1, SMTNL1, CD40LG, COLQ, RASGRP3, TSPAN7, FGD2, UTY, USP17L7, ZNF793,
IER3, AMPH, PFKFB2, CARD11, FZD6, HSF4, PDE4DIP, NUMB, ATXN2, MCF2L2, ZSCAN18, LRRTM2, CACNB2, CCRL2, CES4A, CD302, ZFHX3, SOCS6, P2RY6, RSPH3, SEC16A, GIMAP1, AP4S1, TAGAP, PLXDC1,
CYTH1, FEM1C, SLC26A11, ATP7B, RNF157, TFAP2C, RGPD6, SRGAP2, CSNK1D, RAB11FIP1, KIFC2, BHLHE40, RND1, C4BPB, ACSS1, NID2, MYO5A, GRK5, SZT2, ACVR1, ITGA2, AOAH, ABCA7, SGK1, SOCS1,
MFHAS1, DRAM1, MANBA, SH2B1, TIGAR, LY9, ATP8B1, SRY, TTYH1, NCAPG, MYO1G, OR7D2, SLC45A4, BAIAP2L1, SETD6, CD226, SCN9A, CXCR6, PAG1, ZNF778, CFAP44, ARID1B, CLCC1, IL12RB1, SGCE,
OPTN, GJA9, NOPCHAP1, LZTS1, TRAK2, CA13, RPAP2, DISC1, EML6, PIK3R6, CCDC122, SLC22A23, PRKCH, MAST3, RBMS2, IQSEC1, ZBTB7C, WWP1, CES3, ABTB2, KRABD2, FAM149A, SLA2, CLIP4, TFEC,
SOAT2, ACD, TSPAN14, P2RX5, KANK1, GNPTAB, YPEL3, AAK1, SCN8A, SIGLEC6, ZMAT3, CLSTN1, RIMS2, MIPOL1, USB1, ARHGEF12, RGL4, IL18R1, JAK2, NPAS2, MAFB, MYO1E, UBASH3B, CASKIN2, FBN1,
VGLL3, HEMGN, HMBS, KLF8, PDLIM5, OSBPL5, BCORL1, OXNAD1, LONRF2, CADPS, ZNF215, PHACTR3, C5AR2, ACAD11, LAPTM5, FER, MSTN, TXK, BICRA, GPR155, AGAP2, N4BP2, FCAR, TTC39B, GUCY1B1,
NPIPB2, SLC2A13, LPAR2, RGS14, KLHL6, VAV3, TAFA2, EPSTI1, ZNF70, EVI5, CASP10, CHST12, NLRC5, UBAP1L, BICD1, SLC22A5, IER5, LRRC4, ZFP2, ZSWIM8, SYT15B, CIMIP5, PDE1B, STAT2, HIVEP3,
DEFA4, NEK6, ORAI2, LENG8, SLAMF6, AGPAT4, OR52H1, FLRT2, NBEA, LRRC37A3, ERN1, POLR2A, PXDN, KIF1B, CTSK, ERICH1, ARSL, ZFP82, NLGN3, SMPD1, NTSR1, TRIM73, DOCK9, BIN2, DNAAF1,
RAB32, AVIL, SLC18A2, CCDC92, SOCS2, ZNF418, TCTN1, TAS2R4, TNFSF4, GPR171, ISG20, P2RX4, DOCK8, APBA2, TTLL3, ADGRE5, SERPINB6, USP36, MFSD6, CASP8, SLFN12L, PARP14, VSIG4, RNF213, XYLB,
ZFP36L2, SSTR2, KANSL1, MAP3K12, PTGER4, ADAM19, TRIM56, CD28, RASA3, KLHL35, SLCO3A1, MBD5, POU5F2, OLFML2A, STARD9, DST, HS3ST2, SLAMF1, DDX60L, HIPK2, MYO5B, SPTBN2, GSC, RILPL1, HECTD4,
CDH4, FHIT, NCOR2, ANKRD33B, ANKRD37, GPR68, CCDC57, ETS2, ZC3H11D, TRIM22, DENND2D, DIAPH1, RPS27L, GBP1, C1QTNF6, IL15, RANBP10, CDKN2B, NFATC2, ADARB2, ALPK3, JDP2, KCND1, ST3GAL1, KIAA1549,
CCDC88C, ZNF718, ADAMTS10, GNRHR, MYLK, GPR135, AFF3, DRAXIN, ZFC3H1, CSPP1, MRNIP, DPF3, RGS2, SEC31B, SORL1, NEXN, GARIN1A, IL4R, ARGFX, MS4A4E, WDR81, FMNL2, ADAMTS1, TAS2R30, APOBEC3D,
GPX2, PROX2, ZNF66, TRAPPC9, PHYKPL, SVOP, ASIC1, ZNF141, IGSF9, FHIP2B, PCSK7, SH2D3C, LCP2, RBM19, STAT5A, JAKMIP2, SCN3A, TMEM154, GLIPR1, IFT172, SHANK3, GAB2, OR4D9, EP400, APLN,
TIRAP, USP9Y, PAPPA, TRABD2A, ITPR1, KCTD3, ZNF394, ABCD2, UGP2, SMCR8, CADPS2, TUSC3, CREB3L2, KCNJ11, ARHGEF3, SERINC5, CD8A, RNASET2, VPS53, ZFYVE26, CDKL1, ANKRD52, EYS, GPRIN3, EOMES,
MICAL1, CCDC88B, RDH5, ATP1A4, TMEM132D, CIITA, RGPD3, GAB3, SYNE2, RUNX3, GDAP1, SIPA1L3, DEMA1, NUGGC, TAS2R9, C2CD3, PDLIM2, RASSF4, SATL1, TOGARAM2, ATP10D, NPIPB13, RDH13, TRRAP, BSN,
ITGA7, TNFSF8, TMEM26, EPN2, CDPF1, TP53INP1, ADAMTSL3, ERBB3, AMDHD1, CFAP54, ZNF354C, HLA-DQA1, ZNF587, GSDMB, IGFBP6, SLC9A9, SESN1, FKBP5, CTHRC1, SCGB3A1, KLF9, TEX22, MARCHF9, TANK, GRAPL,
F2R, STX16, HERC6, ZNF814, HOXB3, ELF4, MAP3K7CL, POLR2J3, SCML4, TIAM2, KCTD1, DISP3, TAPBPL, MYO18B, ZNF556, ALS2, ZNF585A, PTPRE, LOC102724971, SIDT1, SUFU, CC2D2A, CD84, GBP4, KLLN,
RNF150, HHIP, RIMBP2, SPTA1, PRKCA, STN1, GADD45B, GALNT3, ZNF382, BEST1, GABRA5, ARAP2, USP35, FBXO44, ST8SIA1, SLC4A4, NPHP3, OR5AS1, CUX1, CDH23, C20orf96, GUCY1A1, CCDC146, WDR19, ITGA1,
KCNMB4, PCDH9, STON2, GSDME, KIAA1614, HAVCR1, SLFN5, GREB1, BLTP1, TVP23C-CDRT4, SUOX, KDM4C, CD2, NOL3, ARRB1, IQGAP2, DDHD1, PTGIS, PLAC8, FAM241A, C3orf18, VAMP1, ATP11A, CDK5RAP3, HYPK,
TRPV1, BCL2, SLC35E3, VPS13D, NEGR1, ANGPT1, SLFN12, TTR, RSRP1, PHACTR1, PABPC1L, APOBR, QRICH2, KMT2D, JAKMIP1, USP20, SCN7A, CTSH, CLIC5, RPS6KA5, SLC38A7, AHNAK, MERTK, LONP1, GOLGA8B,
AZIN2, KLHL3, SMIM3, C3orf52, STING1, CASP1, BAZ2B, ZNF26, IL18RAP, ITGA6, SLC4A8, TAL1, ICOS, PCDHA6, PLLP, MAST4, P2RY10, TEX2, ST6GAL1, ID2, TMT1A, MAN2B2, MYD88, POM121C, C15orf40,
LPAR1, ACSS2, EIF4E3, JPH1, KCNK1, NPIPB5, SP100, TCAF2, RNF130, NOTCH2NLC, ZNF154, OR14J1, NDST3, ZFP37, FAM90A11, PLEC, PCED1B, L3MBTL1, NMNAT3, KLHL33, KCTD19, GPT2, RPS16, MYO1B, CMPK2,
PLPP2, USP17L2, ARHGAP26, KDM5D, MED12L, HEMK2, SOCS3, ARHGAP31, COTL1, ATF7IP2, OR9H1, CTSA, HEMK1, CYTH4, RSKR, OPRM1, TSPYL5, SLC13A4, BCO2, ZNF528, SCART1, OAS2, STRADA, TRAF3IP3, CLK4,
CDON, VNN2, ERVW-1, PYHIN1, CEP112, BCL2L11, SPOCD1, EPAS1, LFNG, TNFSF10, INTU, NINJ2, MAPKAPK3, RIGI, SP140L, VCPIP1, JAK3, LMO2, PIK3C2B, FGL2, HDAC7, AKAP13, ANKRD44, TRPM2, NABP1,
TUBA4A, CPLANE1, PRSS21, SEZ6, SYNRG, MCF2L, MDFIC, SLC27A1, PCDH10, CRYGN, CISH, RGPD2, SORBS3, CCDC200, RETREG1, FAM171A1, FBXW8, C6orf132, ADGRF1, ZCCHC14, PARP15, ZNF175, STAT4, SLC25A30, INPP4B,
OR2M3, ADAMTS4, CHFR, XPNPEP2, LHX4, RDH10, PREX1, RSAD2, SEC61A2, HCAR2, RIPOR2, PSEN2, DISP2, ANKFN1, RNLS, DAPP1, KAT6B, FRRS1L, KCNK12, CYP4V2, FLACC1, EHD2, FASN, PHF21A, NFAT5,
BRPF3, CNOT6, ARL17B, MLYCD, ENTPD4, INKA2, ITSN2, NFKB1, EPB41L2, PTPN23, SLC24A4, TBC1D8B, ALK, GIMAP8, PCNX2, DOCK5, BCL2L15, OR10H1, EPCIP, TMEM106A, CD160, PITPNM2, FSIP2, PMP22, ZBTB8B,
DNAH1, ZNF555, SLFN13, OR4F17, CACNA1D, ABCC5, SPON1, ZNF506, CLCN5, C3orf62, FUOM, HEXIM1, SRRM2, SCN2A, SYCP2, CARD16, VCAN, PTK2B, SLC20A2, TRIM3, RIN3

Down-regulated or lower (739):
ABCE1, ACSL3, ACTG1, ACTR3, ADAM10, ADAMTS17, ADNP2, AFG3L2, AGBL5, AIF1, AK4, ALDOC, ALKBH5, ALYREF, ANLN, ANO6, ANP32A, ANP32E, API5, APP, ARHGAP11A, ARHGAP19, ARL4A, ARL6IP1, ARPP19,
ASF1A, ASPM, ASS1, ATAD2, ATF4, ATP11B, ATP11C, ATP5F1C, ATRN, AURKA, BARD1, BCAS2, BCKDHA, BEX3, BFAR, BLM, BNIP3, BNIP3L, BORA, BRCA2, BRIX1, BSG, BTF3L4, BTN3A3, BUB1,
BUB1B, C1QBP, CALM2, CANX, CAPRIN1, CAPZA1, CAPZA2, CARHSP1, CASP7, CBX1, CBX3, CCNA2, CCNC, CCND3, CCNF, CCNI, CCT3, CCT4, CCT5, CCT6A, CCT7, CD1B, CD1E, CD38, CD3D,
CD4, CD81, CDC20, CDC5L, CDC6, CDCA7, CDCA7L, CDK1, CDK2, CDKN1B, CDKN2C, CEBPG, CENPB, CENPF, CENPH, CENPQ, CENPU, CENPVL3, CEP170, CEP57, CEP70, CERS2, CHAF1A, CHD1, CHD7,
CHEK1, CHRNA3, CIAO3, CKAP5, CKS1B, CLIC1, CLIC4, CLNS1A, CLPTM1L, CMTR2, COMMD2, COPE, COPS2, COPS3, COPS8, COX5B, COX6A1, COX7A2, CPSF3, CRABP1, CRB1, CRYBG1, CSDE1, CSE1L, CSNK2A2,
CSTF1, CTNNAL1, CUL5, CYCS, DAB2IP, DARS1, DCAF6, DCK, DDB1, DDIAS, DDOST, DEK, DEPDC1, DHFR, DHPS, DHX15, DLGAP5, DNAJA2, DNAJB1, DNAJB11, DNAJC9, DPYSL2, DTL, DUSP10, DYM,
DYNC1I2, E2F1, E2F2, ECT2, EEF1B2, EEF1G, EEF2, EIF2A, EIF2S1, EIF2S2, EIF3B, EIF3F, EIF3G, EIF3I, EIF3L, EIF3M, EIF4B, ELAPOR2, ELOVL4, ENO1, EPHB6, EPHX2, EPRS1, ERAP1, ERAP2,
ERGIC3, ESD, EVI2A, EXO1, EXOSC8, EZR, FADS2, FAF2, FAM107B, FAM111B, FAM162A, FAM53B, FANCD2, FANCI, FAT1, FBL, FBXO7, FEM1B, FEN1, FGFR1, FIGNL1, FIRRM, FKBP4, FKBP8, FLNB,
FOS, FXYD2, G3BP1, GALNT12, GALNT15, GALNT2, GAPDH, GARS1, GAS7, GATD3, GBE1, GCAT, GDI2, GEN1, GFI1, GID8, GINS1, GLO1, GMFB, GMFG, GNAI2, GNAS, GNL1, GNL3, GNPDA1,
GOLPH3, GRPEL2, GSTP1, GTF3C5, GUCD1, GUK1, GXYLT2, GZF1, H1-5, H2AC12, H2AC19, H2AC21, H2AC4, H2BC11, H2BC12, H2BC13, H2BC15, H2BC17, H2BC26, H2BC3, H2BC4, H2BC5, H3-3B, H3C7, H4C15,
HACD3, HADHA, HAUS4, HDAC4, HDLBP, HINT1, HLTF, HMGB1, HMGB2, HMGN4, HMMR, HNRNPDL, HNRNPL, HOMER1, HP1BP3, HSBP1, HSP90AB1, HSPA13, HSPA4, HSPA9, HSPH1, IARS1, IDH2, IDH3A, IGBP1,
IGF2BP3, IGFBP2, IKZF2, IL7R, ILF2, IMPDH2, IPO5, IPO7, IRAG2, IRAK1, IRF2BP2, ITGA4, ITGB2, ITGB3BP, ITM2C, ITPRID2, IVNS1ABP, IWS1, JADE1, JAM3, JPT1, KARS1, KATNBL1, KBTBD11, KDM1A,
KDM5B, KIF11, KIF15, KIF16B, KIF18A, KIF20A, KIF20B, KIF22, KIF23, KIF2C, KIF4A, KIF5B, KIFC1, KLHDC3, KNL1, KNSTRN, KPNA2, KPNA3, LBR, LDHA, LGMN, LIN7C, LIN9, LMAN1, LMNB1,
LNPK, LOC112694756, LONP1, LONRF3, LRIG1, LRRC40, LYST, LZTFL1, MAPK6, MASTL, MATR3, MAZ, MCM10, MCM3, MCM4, MCM5, MCM7, MED12, MEX3C, MFAP4, MIB1, MIS18BP1, MKNK2, MND1, MOB1A,
MRPL14, MRPL3, MRPL35, MRPL57, MRTO4, MTHFD2, MTX3, MUSK, MXI1, MYC, MYH10, MYL12A, MYL12B, MYL6, MYNN, MZT1, NAA50, NARS1, NASP, NAT14, NCAPD3, NCAPG, NCAPH, NCOA4, NDC1,
NDC80, NDUFA6, NDUFAB1, NDUFB5, NDUFV2, NECTIN1, NETO2, NFATC4, NGRN, NIF3L1, NIPSNAP1, NLE1, NOP10, NOTCH1, NPM1, NPPC, NR1D2, NR3C1, NREP, NRN1, NT5C3A, NUCB2, NUCKS1, NUF2, NUP155,
NUP54, NUP58, NUP93, NUP98, NUSAP1, OLA1, OXA1L, OXCT1, P4HA1, PAFAH1B3, PAICS, PANK3, PBK, PCGF5, PCLAF, PCNA, PCSK5, PDE3B, PDIA3, PDIA6, PDPK1, PEX19, PFDN1, PFKL, PFN2,
PGAM4, PGK1, PGM1, PGM2, PGRMC1, PHF5A, PHF7, PHGDH, PI4K2B, PITHD1, PKM, PKP1, PLAG1, PLEKHG1, PLPP1, PMAIP1, POFUT1, POLD1, POLD2, POLD3, POLDIP2, POLGARF, POLR1D, POLR1F, POTEF,
POU3F2, PPIA, PPP1CB, PPP2R5C, PPP4C, PPP4R2, PPP6C, PRC1, PRDM13, PRDX2, PRDX5, PRELID3B, PRKCZ, PRMT1, PRMT5, PRNP, PRPF6, PSMA4, PSMA6, PSMB1, PSMB4, PSMD10, PSMD8, PSME1, PSMG2,
PTAR1, PTBP1, PTCRA, PTPN2, PTPRU, PTTG1, PTTG1IP, PUF60, PWP2, PXYLP1, QTGAL, RAB33B, RAB3GAP1, RACGAP1, RACK1, RAD18, RAD21, RAD23B, RAG1, RAI1, RALY, RAN, RANBP9, RAP2A, RAPGEF5,
RB1, RBBP8, RBFA, RBMX, RBMX2, RCAN2, RCC1, RCCD1, RCOR1, RDH11, REPS1, RESF1, RFC4, RHOC, RIOX2, RLIM, RMND5A, RNASE7, RNASEH2A, RNASEH2B, RNF103-CHMP3, RNF187, RNPEP, RORB, RPL10A,
RPL12, RPL14, RPL15, RPL17-C18orf32, RPL18, RPL18A, RPL22, RPL23A, RPL27, RPL27A, RPL29, RPL30, RPL32, RPL35, RPL36, RPL36A, RPL37, RPL37A, RPL38, RPL4, RPL41, RPL5, RPL6, RPL7A, RPN1,
RPRD1A, RPS10, RPS15, RPS15A, RPS2, RPS20, RPS24, RPS28, RPS6, RRAGD, RRM1, RRM2, RSL24D1, RTF2, RUBCNL, RUVBL2, S100A9, SACS, SAE1, SALL3, SCAMP1, SCRN1, SDHA, SEC11A, SEC23A,
SELL, SEPHS1, SEPTIN11, SEPTIN7, SEPTIN9, SERBP1, SERF2, SERPINH1, SESTD1, SET, SF3B1, SF3B2, SFRP5, SH2D1A, SH3BGRL, SH3TC1, SHMT2, SIKE1, SINHCAF, SKA1, SKIC8, SLAIN1, SLBP, SLC25A15, SLC25A21,
SLC35F2, SLC38A5, SLC39A10, SLC39A8, SLC39A9, SLC4A7, SLIT3, SMAD2, SMAD4, SMAD5, SMARCC1, SMCHD1, SNRK, SNRNP40, SNRPB2, SNRPD2, SNRPN, SNU13, SNX20, SOAT2, SOX4, SPC24, SPTLC1, SQLE, SRPK1,
SRPK2, SSBP1, SSBP2, SSR4, SSX2IP, STAG2, STIL, STK26, STK32B, STRBP, STRN4, STS, SUMO2, TAGLN2, TALDO1, TARS1, TCEA1, TCF12, TCF7L1, TCP1, TDP1, TEAD1, TFAM, TFDP2, THAP12,
THOC1, THUMPD1, TIMP2, TK1, TKT, TM9SF2, TMBIM6, TMCO4, TMED10, TMEM106B, TMEM230, TMEM256, TMEM50A, TMSB10, TNFAIP3, TNFRSF21, TNPO1, TOMM20, TOMM22, TOMM70, TOP2A, TOP2B, TOPBP1, TOX4, TPGS2,
TPI1, TPT1, TPX2, TRAF7, TTC7A, TTK, TUBA1B, TUBB, TUBB4B, TUBB6, TUBG1, TUBGCP3, TXNL1, TXNRD3, U2SURP, UBA2, UBA6, UBE2E1, UBE2Q2, UBL7, UBR7, UHMK1, UHRF1, UQCC2, UQCRC2,
UQCRH, USP1, USP11, USP22, UXT, VAMP7, VAPA, VAT1, VDAC1, VDAC2, VIM, VMA21, VPS72, WDR36, WDR76, WRNIP1, WT1, XPO1, XRCC5, XRCC6, XRN2, YEATS4, ZDHHC20, ZEB2, ZFP1,
ZFP91, ZGRF1, ZNF107, ZNF184, ZNF22, ZNF24, ZNF273, ZNF358, ZNF367, ZNF423, ZNF608, ZNF678, ZNF714, ZSWIM6

Set: GSE182680,GSE182683 5 V 13 DEXAMETHASONE HUMAN
Study: GSE182680, GSE182683
